Set: CPC009 MCF7 6H-BRD-K56593336-10.0
Species: Homo sapiens
Database: Enrichr library LINCS L1000 Chem Pert
Set type: genes differentially expressed after treatment with a drug or compound
Resource: https://clue.io/

Up-regulated or higher (56):
AASS, ABCC5, AKAP8L, AKAP9, ALDOB, AMIGO2, AMZ2, AP2S1, APBB2, ATP6V1E1, BNC2, C6orf62, CACFD1, CAPRIN1, CASKIN2, CCR3, CCR9, CDHR1, CENPI, CLN3, COMMD8, CRBN, CREB1, DCUN1D4, DICER1,
DKFZP434A062, DTL, EP300, ERG, ERGIC3, ERLIN1, ESR1, FOXC2, HDC, HEBP1, HSP90B1, HSPH1, IGHM, KCND3, LOXL1, MAPRE3, MBNL2, MELK, METTL4, NOC2L, NTRK2, PIP4K2C, PTK2B, RPAP1, SH3BP5,
SIRT3, SYNGR3, TMEM258, TRAM2, USP14, ZNF586

Down-regulated or lower (34):
ACKR4, ADGRG1, ALOX5AP, BEX4, BLNK, BLOC1S1, CA12, CAPRIN1, CD80, CPSF7, CTNNA1, CYFIP1, DBP, DDR2, EYA2, FXR1, GM2A, HESX1, IFT122, KIFBP, KLF3-AS1, LILRB3, LPCAT4, MLN, MYO10,
NAV2, NFKBIE, NQO2, NRXN2, PPFIBP2, PPIA, SYT11, ZNF821, ZNF862
